Organism: Homo sapiens
Source: Enrichr library LINCS L1000 Chem Pert
Set type: genes differentially expressed after treatment with a drug or compound
Resource: https://clue.io/

Up-regulated or higher (34):
ABCB6, ACSF2, ALG6, APEH, APOE, ARHGDIA, BUB1, CETN1, CNOT4, CYP1A2, DDB2, DR1, EFCAB11, EGR1, ELK1, ELOVL6, EPAS1, ETAA1, GDF10, GNL3L, GYS1, GZMK, HADHA, HCG4B, IFT122,
IFT74, NRIP1, NUBP2, POP4, PPFIBP2, PPP6R1, RAB15, STXBP1, UBQLN2

Down-regulated or lower (23):
PMS2P5 BFSP1 PNLIPRP2 BLCAP TM4SF1 IFNA2 DNAJB2 EI24 ASB4 BABAM2 ABL1 MSH6 PHKA1 ADD3 CLPX LOC100499177 EYA2 ELK4 HFE ARAP2 ADA IGHM BAD

Gene list: CPC015 NPC 24H-mycophenolate mofetil-10.0
